# Myotonic Dystrophy 2 Markes In Human Frontal Lobe GSE68890

Organism: Homo sapiens
Source: Enrichr library HDSigDB Human 2021
Set type: gene signatures collected for Huntington's disease research
Resource: https://www.hdinhd.org/

Genes (29):
ANXA8, ANXA8L1, CFAP20DC, CREB3L3, DDX11, DDX11L8, DDX12P, GDPGP1, GLMP, GSDME, IFITM2, IFITM3, MATN1, PKD1L2, PLEKHS1, PSCA, PTPRF, RBPJL, RGL2, RHO, SHMT2, SLC46A2, SLC7A3, SLC7A5, SMOC2,
TKTL1, TMEM255B, VIT, VNN1

Study: GSE68890
